Set: trifluoperazine-1165
Species: Homo sapiens
Database: Harmonizome dataset CMAP Signatures of Differentially Expressed Genes for Small Molecules
Set type: small molecule perturbation
Association: gene-small molecule associations by differential expression of gene following small molecule perturbation
Measurement: gene expression by microarray

Increased expression (100):
- DTNA (dystrobrevin alpha)
- LPIN2 (lipin 2)
- STK3 (serine/threonine kinase 3)
- PRDM1 (PR/SET domain 1)
- ARF6 (ARF GTPase 6)
- SULT1A2 (sulfotransferase family 1A member 2)
- TRIM25 (tripartite motif containing 25)
- CTH (cystathionine gamma-lyase)
- ZNF235 (zinc finger protein 235)
- BBS9 (Bardet-Biedl syndrome 9)
- ARHGEF9 (Cdc42 guanine nucleotide exchange factor 9)
- ATP1B1 (ATPase Na+/K+ transporting subunit beta 1)
- WHR1 (winged helix repair factor 1)
- RPS6KA2 (ribosomal protein S6 kinase A2)
- TEC (tec protein tyrosine kinase)
- IDS (iduronate 2-sulfatase)
- STX7 (syntaxin 7)
- QPCT (glutaminyl-peptide cyclotransferase)
- FASTK (Fas activated serine/threonine kinase)
- MST1 (macrophage stimulating 1)
- CDO1 (cysteine dioxygenase type 1)
- JUND (JunD proto-oncogene, AP-1 transcription factor subunit)
- AKAP13 (A-kinase anchoring protein 13)
- LSS (lanosterol synthase)
- WIPI1 (WD repeat domain, phosphoinositide interacting 1)
- CYP1B1 (cytochrome P450 family 1 subfamily B member 1)
- PKD1 (polycystin 1, transient receptor potential channel interacting)
- AKAP7 (A-kinase anchoring protein 7)
- FCER2 (Fc epsilon receptor II)
- WDR33 (WD repeat domain 33)
- CD244 (CD244 molecule)
- PSEN1 (presenilin 1)
- CCL4 (C-C motif chemokine ligand 4)
- NIPSNAP3B (nipsnap homolog 3B)
- GLYR1 (glyoxylate reductase 1 homolog)
- TPD52 (tumor protein D52)
- BMAL1 (basic helix-loop-helix ARNT like 1)
- KIAA0753 (KIAA0753)
- PLK4 (polo like kinase 4)
- ARK2N (arkadia (RNF111) N-terminal like PKA signaling regulator 2N)
- RBPMS (RNA binding protein, mRNA processing factor)
- ENPP2 (ectonucleotide pyrophosphatase/phosphodiesterase 2)
- PTGER4 (prostaglandin E receptor 4)
- MAX (MYC associated transcriptional regulator X)
- ASPSCR1 (ASPSCR1 tether for SLC2A4, UBX domain containing)
- RAB28 (RAB28, member RAS oncogene family)
- RIPK2 (receptor interacting serine/threonine kinase 2)
- MAP3K8 (mitogen-activated protein kinase kinase kinase 8)
- ZNF155 (zinc finger protein 155)
- DNAJB9 (DnaJ heat shock protein family (Hsp40) member B9)
- H2AC6 (H2A clustered histone 6)
- UGCG (UDP-glucose ceramide glucosyltransferase)
- ZNF75D (zinc finger protein 75D)
- NCOA1 (nuclear receptor coactivator 1)
- PYGB (glycogen phosphorylase B)
- SCARB2 (scavenger receptor class B member 2)
- MCM9 (minichromosome maintenance 9 homologous recombination repair factor)
- TRAF1 (TNF receptor associated factor 1)
- LINC00115 (long independently transcribed non-coding RNA 115)
- TEP1 (telomerase associated protein 1)
- AQP1 (aquaporin 1 (Colton blood group))
- ARNT (aryl hydrocarbon receptor nuclear translocator)
- SGMS1 (sphingomyelin synthase 1)
- MTARC1 (mitochondrial amidoxime reducing component 1)
- IL24 (interleukin 24)
- FCHO1 (FCH and mu domain containing endocytic adaptor 1)
- HROB (homologous recombination factor with OB-fold)
- CCSER2 (coiled-coil serine rich protein 2)
- DNAJA4 (DnaJ heat shock protein family (Hsp40) member A4)
- ATG10 (autophagy related 10)
- KCNJ2 (potassium inwardly rectifying channel subfamily J member 2)
- CXCL10 (C-X-C motif chemokine ligand 10)
- H2BC21 (H2B clustered histone 21)
- JAK3 (Janus kinase 3)
- TTLL5 (tubulin tyrosine ligase like 5)
- PLPPR2 (phospholipid phosphatase related 2)
- NTSR1 (neurotensin receptor 1)
- DKK2 (dickkopf Wnt signaling pathway inhibitor 2)
- RWDD2A (RWD domain containing 2A)
- NPDC1 (neural proliferation, differentiation and control 1)
- IFIT2 (interferon induced protein with tetratricopeptide repeats 2)
- DZIP3 (DAZ interacting zinc finger protein 3)
- DNAL4 (dynein axonemal light chain 4)
- ELAVL2 (ELAV like RNA binding protein 2)
- MMP14 (matrix metallopeptidase 14)
- PGM3 (phosphoglucomutase 3)
- CMAHP (cytidine monophospho-N-acetylneuraminic acid hydroxylase, pseudogene)
- ATG3 (autophagy related 3)
- RCAN1 (regulator of calcineurin 1)
- PWAR5 (Prader Willi/Angelman region RNA 5)
- CLCN5 (Cl-/H+ antiporter 5)
- FCMR (Fc mu receptor)
- SENP6 (SUMO specific peptidase 6)
- LILRB3 (leukocyte immunoglobulin like receptor B3)
- LILRB1 (leukocyte immunoglobulin like receptor B1)
- ZNF862 (zinc finger protein 862)
- NEK3 (NIMA related kinase 3)
- RGS10 (regulator of G protein signaling 10)
- KLF6 (KLF transcription factor 6)
- SPP1 (secreted phosphoprotein 1)

Decreased expression (99):
ADM, XYLT2, BRMS1, SIRT6, FHOD1, TUBA3C, NABP2, DUSP2, B3GNT1, UBE2O, FAM50B, TMEM158, METTL8, ADGRA3, PNPLA6, IDI2-AS1, KATNIP, LRP3, PDSS2, UNG, MUM1, AP1G2, LRRK1, BAP1, CHMP1A,
GPR22, PCSK7, STIM1, MAFG, GALNT11, LTBR, EIPR1, ZBED1, EFHD2, BCCIP, NINJ1, MAST3, PTDSS2, KIF13B, HRAS, ZNF611, SMAD7, JUNB, ZNF510, ENDOG, PTOV1, TERT, RCBTB2, ITPKB, MAPKBP1,
TUBGCP5, HPS6, SALL2, MRPL44, CEBPE, DGCR11, PAK1IP1, ECHDC2, FMNL1, PTPRCAP, QTRT1, ZNF32, PRKCZ, DEF8, GAB2, ZDHHC11, NT5M, TMA16, USP5, PIP5K1C, ZNF528, C1orf35, ST3GAL1, PTPN9, TMOD3,
MAFB, IL4R, C6orf47, FOXN2, SLC9A8, AKT1, RTL8C, ARID3B, XPC, CAPN15, SLC25A22, LAS1L, CA5BP1, STK25, MUL1, SLC9A1, GNL1, UBIAD1, FAAP100, TPCN1, NSMF, LMNB1, RPS6KB2, EEF2KMT
